Organism: Homo sapiens
Source: Harmonizome dataset LINCS L1000 CMAP CRISPR Knockout Consensus Signatures
Set type: gene perturbation
Association: gene-gene associations by differential expression of gene A following perturbation of gene B
Measurement: gene expression by L1000 assay

Increased expression (250):
GNAS RNASE1 SELENOP TIMP3 CADM1 LIMCH1 PPL GPNMB LCP1 TLCD3A MFAP4 LUM NXN FABP4 MPZL2 CYP4B1 CXCL14 RTN2 MSLN CTNND1 HOPX C4BPA CLEC3B RGCC PDZD2
DNAJA3 MEOX2 ZNF589 GPC3 ASPN EMP2 MET FBLN1 SFTPD MFAP5 COLEC12 MXRA5 ANOS1 GPX3 CLIC5 SFTPC DCN MMP2 SLIT2 LPCAT1 VSIG4 MGLL CD40 OLFML2A ADGRF5
RARRES2 C3 EGFL6 AHNAK2 PLTP DYNLL1 CLEC2B ORC1 MECOM ZW10 MOXD1 ADH1B NPTX2 LAMP3 ADGRG2 FILIP1L VPS72 NAV2 PIEZO2 PDGFD MCL1 PRDX2 FOLR1 TAGLN TFAP2C
MFAP2 TACSTD2 C1QA RGL1 RAB38 PEG10 SST RFTN1 CD163 SPARCL1 L1CAM PODXL PMP22 C1QB SOWAHC PLIN2 SLPI DKK2 C1R TSPAN8 RAPGEF5 CPE VWF PCDH17 DPYSL3
CNTN1 PMM2 SPRY1 PLLP RCAN2 NID1 CD55 CTSC CCNA2 DPP4 ADAMTS5 RPS6KA2 DACH1 WNK1 PCSK1 ANGPTL2 OBSL1 AMOTL2 SLC6A14 SFTPB MUC16 LYPD3 KCNK3 A2M TMEM45A
APOD ATP1A1 DOCK4 BEX1 AQP1 RGS5 GLS PTGIS SLC2A1 SFTPA2 SLC43A3 SCNN1A DAB2 IMPA2 BMP7 SGCE SERPINF1 ITGB2 LYPD1 TMSB15A RND3 LPAR1 TUBA4A AQP3 SCEL
ANXA3 SDC1 EXT1 RBPJ SERPING1 CRABP2 SLCO4A1 PLS3 SPON2 SERPINB5 GRIA2 SPINK1 EMP1 LIMA1 CTSA PRSS8 HSPA1A ABLIM1 LAMA4 LAMB3 MS4A4A LMO3 SUPV3L1 CDH5 PAM
PALMD AMMECR1 TES GNA15 SEZ6L2 PDAP1 PEA15 TGFBR3 MAPKAPK5 ANO1 PPP2R5E SLC38A1 NEDD4L TBC1D16 PLA2G1B DENND2A TMPRSS4 PPP1R3C INAVA MCOLN1 ZFPM2 TM4SF1 ALDH1A3 STIP1 GAS1
ACP2 HNMT IGFBP5 DEPP1 YTHDF1 JTB BCAT1 NINJ2 PTGER4 TNXB PLEKHM1 ADGRL2 LRIG1 UBE2Q1 FGG TNNC1 FEZ1 RNPS1 RHOD ZNF395 ARHGDIB ADIRF DHCR24 ADAR TNS3
KLF6 GPR87 PLD3 IL1R1 CDC20 PCSK6 FUT1 FBLN5 PTPRK SEMA3A MTUS1 BEX4 SLC34A2 CPM HOXD1 S100A4 CAV1 ACTN4 FLT1 GCHFR NDUFS6 BMP2 ALOX5AP NUPR1 KCNS3

Decreased expression (250):
CHP1, CSTA, STEAP1, ABCG2, LTF, UGT2B28, ZBTB18, SRC, CST3, PCDH9, SCD5, NQO1, SAT1, AK4, PPBP, CTNNB1, S100P, CYP4F3, MARCKSL1, NTS, TIMM9, SATB2, MFAP3L, LEF1, PELI2,
MMP9, RUBCNL, ATP6V1D, FAM171A1, FCN1, KCNJ16, NFAT5, MT1H, EAPP, PRKD1, MT1G, EIF5A, SLC25A37, KLF2, MICAL2, CDKN1A, MPO, ENC1, BID, SORD, CDH2, WWOX, MT1X, RB1, NID2,
BASP1, SLC22A4, GNG7, POU4F1, PF4, SLC46A3, FOXC1, FGF13, MAMLD1, PIK3R1, TCF7, PRPF4, OPHN1, ID4, SERINC5, SLC4A1, MT1F, PAN2, BCL2A1, CYBB, GALC, KDM5A, TMEM260, BTG1, AQP9,
MMP12, CETN2, HNRNPL, QPCT, NRIP3, NPC2, CXCL5, MT1HL1, NME5, EIF2S3, MGAM, MS4A1, NT5C2, NAAA, PCTP, CXCL3, CLMN, NUDT11, KRT81, SLC2A3, CST1, HOXC6, NME4, TM4SF20, DPEP1,
ALDH5A1, ARHGAP26, ALDH3A1, IL2RG, SCN3A, ESD, MNAT1, LILRA2, TENT5C, S100A12, NT5E, DSP, CCL5, GCH1, R3HDM2, SFXN1, FCER1G, MNDA, CKS2, PBLD, SEC23A, SIGLEC15, TIAM1, CYP4F2, SPINT2,
PRAME, OAT, SLC4A4, GLDC, SLC16A4, MARCKS, TCL1A, GBA3, SERPINE2, PPP3R1, KLHL24, CLEC11A, UFL1, PROM1, UGT2B15, ANKRD10, SELL, PGAM1, RXYLT1, HBB, CXCL8, FGB, SORBS2, HHEX, NR1D2,
DYRK4, GLUD1, DUSP5, CLEC4A, SMARCD3, PRKCA, CRYL1, MT2A, ARL3, IL16, RABGAP1L, BBIP1, CDC42SE1, LYZ, CD200, SRGN, RHOB, MBOAT7, LGALS2, PADI2, DPH5, CTSS, RCN2, RGS10, NUTF2,
DMTF1, SDHAF3, SLC27A5, YPEL5, MACIR, EFCAB11, HOXC10, TNFAIP2, PARM1, ZNF226, MAP2K3, CEBPA, CTH, ARID4A, KYNU, CYP2E1, NPIPB3, CDKN3, SERPINA1, GUCY2C, RARRES1, TPK1, CNN1, CES3, CRIPT,
CCNB1IP1, SKIC8, TPM2, DYNC1I1, LST1, CEP43, H2AC6, HBD, BANK1, POLG2, ANKRD6, ABHD4, TRIB2, TBXA2R, MAPT, CA2, CA8, TMEM106B, UCHL1, EGLN1, IRF4, BAMBI, LARGE1, BIRC3, LONP2,
LGALS13, NELL1, SULT1B1, ANXA13, TGIF1, SLC44A4, TADA2A, SLC25A14, DHDDS, ZNF467, MYB, PSPC1, ASCL1, MRPL40, ZNF124, GPX2, VCAN, RSRP1, DYNLT3, TLR4, PDZD8, S100B, HLA-DOB, ADD3, TARDBP

Gene list: TRHR
thyrotropin-releasing hormone receptor. This gene encodes a G protein-coupled receptor for thyrotropin-releasing hormone (TRH). Upon binding to TRH, this receptor activates the inositol phospholipid-calcium-protein kinase C transduction pathway. Mutations in this gene have been associated with generalized thyrotropin-releasing hormone resistance. [provided by RefSeq, Sep 2011] (NCBI Entrez Gene Database, 7201)
Link: https://ncbi.nlm.nih.gov/gene/7201
